# Lufenuron

Organism: Homo sapiens
Source: Enrichr library LINCS L1000 Chem Pert Consensus Sigs
Set type: genes differentially expressed after treatment with a drug or compound
Resource: https://maayanlab.cloud/sigcom-lincs/#/Download

Up-regulated or higher (250):
ACADVL, ACD, ACTG2, ACTN1, ACTN4, ADA2, ADARB1, ADAT1, ADD2, AEBP1, AHNAK, AK4, AMPD3, ANO1, AP2A2, APOD, APOL1, AQP1, AQP3, ARHGAP1, ARID1A, ARL4C, ARMCX2, ARNT2, ASPH,
AUTS2, AZGP1, AZU1, BCR, BGN, BRD4, CA2, CA9, CABIN1, CALR, CAPG, CAPN2, CAV1, CBX5, CBX6, CBX7, CD9, CDC20, CDH1, CDK14, CELSR1, CES3, CHD4, COL1A1, COL1A2,
COL6A1, COL6A2, COL6A3, COL7A1, CPT1A, CST7, CTDNEP1, CTSB, CTSZ, CYP26A1, CYP4B1, DENND2D, DEPTOR, DGKA, DGKZ, DLG5, DSP, DUSP4, EFCAB14, EFHD1, EGLN3, EIF4G1, ELANE, ENO2, EPB41L1,
EPCAM, F12, FADD, FASN, FAT1, FCGBP, FGFR3, FLNA, FSCN1, FXYD5, GABBR1, GAL, GALNT7, GAS6, GGA2, GJA1, GLG1, GLUL, GOLGA8A, GPC1, GPNMB, GPRC5A, GPRC5B, GSDMB, HABP2,
HBB, HECTD3, HGS, HIP1R, HIPK2, HLA-DQA1, HMGA1, HOMER3, HTRA1, HUWE1, IER3, IGFBP2, IGFBP4, IGFBP5, IGLL1, IKBKB, IL4R, INA, INPPL1, INTS1, IPO13, ITGA5, JAG1, JAK1, KAZN,
KIAA0930, KRT14, KRT15, KRT17, KRT18, KRT19, KRT5, LAMA5, LASP1, LBH, LCN2, LEFTY1, LGMN, LPAR2, LRP5, LTBP2, LTF, MAN1C1, MGLL, MGP, MINK1, MLXIP, MMP7, MMP9, MPO,
MSN, MSRA, MT1F, MT1G, MTCL1, MXRA5, MYB, MYLK, NAV2, NBPF10, NCOR2, NDRG2, NMU, NOL3, NT5E, NTRK2, NUMA1, OBSL1, P2RX5, PAN2, PDGFC, PFKP, PFN2, PHKA1, PIEZO1,
PILRB, PIP, PKD1, PLAAT4, PLEKHB1, PLP2, PLXNA1, PLXNB2, POLR2A, PPP1R3C, PRAME, PRKCSH, PRPF8, PRTN3, PSD3, PTK2B, PTPRF, PTPRK, PVALB, PXN, QSOX1, RAB25, RAB27A, RALGDS, RASGRP1,
RFNG, RGS4, RHOBTB3, S100A11, S100A2, S100A7, S100A8, S100A9, SATB1, SCD5, SDC4, SERPINB5, SF3A2, SF3B2, SLC16A2, SLC1A1, SLC2A10, SLC2A6, SMARCB1, SNRNP70, SPARCL1, STEAP3, STX4, SYBU, TACSTD2,
TCF4, TGFB1, TLN1, TNC, TNK2, TPST2, TRIM28, TRIM44, TSC2, TSN, TSPO, TSPYL5, TST, TTC3, UBA1, UCP2, VEGFA, VPS51, VTCN1, WNT5B, ZBTB18, ZER1, ZGPAT, ZNF395, ZNF580

Down-regulated or lower (242):
ABCB1, ABCC4, ACOT9, ACP1, ADAMTS1, ADGRG2, ADI1, ALDH1A2, ALG5, ANXA5, AP1S2, ARG2, ARHGAP15, ARPC3, ATF3, ATF4, ATG3, ATP5PD, ATP6V1C1, ATP6V1D, ATP6V1G1, AVPI1, BAG3, BEX3, BPIFA1,
CALCA, CAMLG, CCNG1, CD200, CD48, CD55, CD58, CD69, CDH19, CDH5, CDH6, CDK17, CDKN2C, CDKN3, CEACAM5, CENPU, CGA, CGRRF1, CHAC1, CHD1, CHIC2, CKS2, CLEC2B, CMC2, CNIH1,
CNOT8, COMMD10, COMMD8, COPS2, COPS5, COQ2, COX5B, COX7A2, COX7B, CREM, CRISPLD2, CSGALNACT2, CTH, CTNNAL1, CXCL13, CXCL8, DDIT3, DDIT4, DKK1, DLD, DMAC2L, DMTF1, DNAJC15, DSC2, DYNLT3,
ECD, EDNRB, EEF1E1, EIF1B, EIF2S3, EIF5, ELOC, EPB41L3, ETNK1, F2RL1, FABP5, FEZ1, FKBP11, GLRX3, GNG11, GNS, GOLT1B, HBEGF, HERPUD1, HIGD1A, HLA-DRA, HPRT1, HSPB8, HTR2B, HUS1,
IFI27, IFI44, IFI44L, IFI6, IFITM1, IFITM3, IFRD1, IL1B, IL33R, IL6ST, IMPA1, INTS6, ISCU, ITGB1BP1, JMJD1C, KYAT3, LAMA2, LAMTOR3, LMCD1, LST1, LXN, LYPD1, MAFF, MAGEA3, MAGEA6,
MCL1, MCTP1, MED21, MED28, MMD, MOAP1, MRPL13, MRPL22, MRPL33, MRPL42, MRPS30, MRPS35, MTERF3, NDUFB1, NDUFS4, NELL2, NFIL3, NR4A1, NR4A3, NRBF2, NUSAP1, NUTF2, OAS1, OAS3, OGN,
OIP5, OSER1, OSR2, P2RY14, PCCB, PCLAF, PCP4, PCSK1, PDE4D, PDZD2, PFDN4, PIGB, PLEK, PLGRKT, PLXNC1, POLE2, POLR2K, PON2, PPBP, PPM1A, PPM1D, PPP1R15A, PPP2R3C, PRDX2, PRKAA1,
PRKAR2B, PSAT1, PSMA3, PTP4A1, PTS, PTTG1, RAB32, RAD51C, RAN, RBM34, RCN2, RDH11, RGS1, RGS2, RHEB, RIT1, ROBO1, RPS6KA3, RSL24D1, RTN1, RXYLT1, S100P, SAR1B, SAT1, SDHD,
SELE, SERF2, SERPINB9, SGPP1, SIAH1, SLAMF7, SLC19A2, SLC6A14, SLITRK5, SMIM7, SNAP23, SNCA, SORD, SPINK1, SPON1, SPON2, SSR1, SST, SUB1, SUCO, SYT1, TAC1, TFPI, THBS1, TIGAR,
TIPIN, TM2D1, TMEM267, TNFAIP6, TRIM37, TSC22D3, TSPAN6, TSPAN8, TXNDC15, UQCRC2, UQCRQ, WIF1, WIPI1, XBP1, ZBTB11, ZFAND1, ZNF586
